# estradiol_human_endometrial cancer cells_GSE56946_ligand:225

Organism: Homo sapiens
Source: Enrichr library Ligand Perturbations from GEO
Set type: genes differentially expressed after treatment with a ligand
Resource: http://www.ncbi.nlm.nih.gov/geo/

Up-regulated or higher (312):
NCAPG, ASNS, DRD4, TNFAIP2, SRSF6, POLR2L, SRSF5, RANBP1, IGFBP2, HES7, MAFG, MYL12A, APRT, EEF1B2, BTBD6, RPS29, RPLP2, OCIAD1, LOC440461, SF3B5, FLJ22184, B3GALT6, WASH2P, MRPS18B, NUCLEOLIN,
BRIX1, SNRPD1, PRAG1, ANKK1, GNG11, ATP5MG, ANXA3, UQCRH, EIF3A, TMEM184B, ELOC, MED4, PRR5, TARS1, RRM1, EMP1, MRPL47, ATP13A3, ITPA, DDX28, LBR, NDUFB4, PSAT1, DPM1, DNAJC2,
WDR6, HSP90AA1, TBCA, POTEF, ALG5, GLI4, TNFAIP1, HS2ST1, RRS1, MT1A, GSTP1, MT2A, HAT1, PARP10, SNHG1, CHPF2, SCHIP1, FHL2, HNRNPH1, RPL19, MED10, GMNN, COMTD1, TMSB4X, RNF126,
NDUFC1, RBM3, ACAT2, RPS8, TADA3, PWP1, RTRAF, NOP10, ABRACL, MT1L, MT1X, LOC100505502, RPL26, TMEM158, HDAC2, CTNNAL1, GDF15, RPL37A, COMMD8, RHEB, CCDC97, HNRNPDL, SUMO2, RPS2, PUM3,
DNAJC9, CLPP, SNHG15, UTS2R, ID1, COX17, BRD2, FKBP3, CCN1, EIF3E, GPR153, CRTC1, HMGB1, FUS, SMN1, NIFK, SRSF3, CDC42EP5, RPS14, POLR2F, EIF4G2, RPS15, HSPA4, USP1, NOP56,
SLC48A1, HS6ST1, SRF, ATP1B3, KIF23, MANF, RPL36AL, CYP1B1, SEC61B, COTL1, HMBS, MCM7, CCT2, CYB5R2, ROMO1, NOP58, CASP3, HGS, BAG1, HOXA3, AURKAIP1, IFI27L2, NAA38, NDUFA13, EXOSC8,
SLC25A24, NELFE, NOP53, SSB, ACTG1, ID3, NDUFB9, NUP107, MRPL21, CST6, PUS1, MT1F, AMD1, DDX47, ECI1, ZNF593, HMGN2P46, MDH1, FDXR, TMEM132A, NDUFB1, TMEM258, TCEAL4, TPT1, GGCT,
DSTN, KLC3, NICOL1, MRPS18C, CFAP36, EDN2, GAR1, RPL38, CBX3, PTMA, ZFYVE27, RPS6, ARPC3, CAVIN1, PRDM13, RPL14, H3-3B, HCN2, TXNDC17, NPM1, PIM3, HSPD1, RARS1, METTL1, HPS6,
RPLP1, EIF4A3, JUN, TMX1, MT1H, MT1B, TSPAN1, TPM4, RWDD1, DNM1P35, SRPRB, IER2, MRPS9, MAGEF1, HMGN1, DDX5, METAP2, ZMPSTE24, RPL36, VASN, GCSH, BBC3, OVCA2, DNAJB11, SEC13,
KRT10, OAZ1, PLK2, C11orf58, RPL12, S100A13, ARL6IP4, SLC38A1, CCZ1B, VHL, COX8A, PPIF, DAP3, EBNA1BP2, MRPL22, EID1, TK1, PSMD7, ACTB, PDCD5, BTG3, TMEM208, GTF3C6, AMOTL2, MRPL32,
ALYREF, TMEM18, ZDHHC20, HTATSF1, UQCC5, TDG, MFN2, RPS10, EPB41L4A-AS1, TNFRSF12A, MRPL19, C1orf35, TOP2B, EIF1, LOC644936, RPS27, DDX1, LSM5, JUND, TRIM24, TFPI2, MRPL58, U2AF1, ATP5MK, LOC100130331,
MAT2A, SURF2, MT1G, FKBP2, EIF3J, SREBF1, PHLDA2, S100A6, NDUFA6, CWC15, LCE5A, GADD45B, KRT18, ATP5ME, CCDC86, SRSF7, PUF60, NDUFB2, SERTAD1, MICU2, NOP16, HSP90B1, EXOSC9, PTS, EPRS1,
BTBD1, DUSP23, PHB2, HMGB2, RAB34, RPS17, DOK7, RPL31, TIMM13, ANXA1, RPS12, HSF1

Down-regulated or lower (288):
ABR, ADRA2C, AHSA1, AKR7A2, ALDOA, ALDOAP2, APMAP, ARPC1A, ARPC2, ATP1A1, ATP5F1A, ATP5F1B, ATP5MC3, ATP5PF, ATP6AP1, BCAM, BCAP31, BLTP2, BRI3, C11ORF48, C19orf73, CACNA1E, CAD, CCNB1, CCNI,
CCT3, CCT5, CCT7, CD4, CD63, CD81, CDC20, CDK2AP1, CDKN2C, CHCHD10, CHCHD2, CKB, CKS1B, CKS2, CLDN7, CLIC1, CLTA, CNP, COA4, COASY, COPS6, COX6A1, COX7A2, CSTB, CTDSP2,
DDIT4, DDOST, DDX23, DDX39A, DHCR7, DLGAP3, DNASE1L1, DVL1, DYNC1H1, DYNLL1, ECHS1, EDARADD, EEF1A1, EEF1D, EEF1G, EEF2, EIF3C, EIF3I, EIF4A1, EN2, ENO1, ERH, EXOC3L2, F12, FAM162A,
FANCG, FAU, FBL, FDFT1, FDPS, FGFR3, FLII, FTL, GABARAP, GAPDH, GAS5, GCN1, GINS2, GPC1, GPI, GPR150, GPX4, GRN, GSTM3, H4C13, H4C3, HCN4, HINT1, HNRNPC, HNRNPM,
HSD17B2, HSP90AB1, HSPA8, HSPB1, HSPE1, HYPK, IFITM2, IFITM3, IFITM5, IFRD2, INAFM1, JPT1, JTB, KIAA2012, KIF2C, KPNA2, KRT19, LCE1D, LDHA, LDHB, LRP3, LSM7, MAEA, MAGED1, MAGED2,
MAPK1, MCRIP2, MDK, METRNL, MPST, MRPL12, MRPL18, MRPL34, MRPL51, MYL12B, MYL6, NARF, NCAPD2, NDRG1, NDUFA8, NDUFAB1, NDUFB10, NDUFS5, NDUFV1, NEU1, NHP2, NHSL3, NIBAN2, NME1, NME2,
NPC2, NUTF2, OGFR, P4HB, PARK7, PCBP1, PEBP1, PFDN5, PFKP, PFN1P2, PGD, PGK1, PGM1, PHGDH, PLOD1, PLOD3, POLR2G, POLR2H, POP7, PPDPF, PPIA, PPIAP30, PPP1CA, PPP1R14B, PRDX1,
PRDX2, PRDX4, PRDX6, PRPF8, PRSS57, PSMB1, PSMB5, PSMD2, PSME1, PSME2, PTTG1, RACK1, RAN, RBM10, RHOA, RNF187, RPA1, RPL10, RPL10L, RPL11, RPL13A, RPL17, RPL19P12, RPL22L1, RPL23A,
RPL27A, RPL28, RPL3, RPL30, RPL35A, RPL4, RPL5, RPL7, RPL7A, RPLP0, RPLP0P2, RPS11, RPS13, RPS15A, RPS16, RPS18, RPS19, RPS21, RPS23, RPS27A, RPS2P32, RPS2P45, RPS3A, RPS4X, RPS5,
RPS7, RPSA, RPSAP52, SCAP, SEC11A, SELENOW, SEPTIN9, SF3B2, SH3BGRL3, SHMT2, SKP1, SLC16A3, SLC25A3, SLC25A5, SLC2A4RG, SLC39A7, SMARCA4, SMARCC2, SND1, SNHG5, SNORA78, SNORA7A, SNRNP200, SOD1, SPAG5,
SPINT2, SRP14, ST14, STIP1, STMN1, STUB1, SYCE1L, TALDO1, TBC1D10B, THOC3, TKT, TMEM121, TMEM175, TNNC1, TOMM7, TPI1, TPI1P2, TPSG1, TRADD, TRIP6, TRMT112, TRMT5, TSEN34, TUBA1A, TUBA1B,
TUBA1C, TUBA4A, TUBB, TUBB4B, TUBB6, TXN, UBA52, UBALD2, UBB, USP39, VIM, XYLT2, ZNF579

Study: GSE56946
